Organism: Homo sapiens
Source: Enrichr library LINCS L1000 Chem Pert
Set type: genes differentially expressed after treatment with a drug or compound
Resource: https://clue.io/

Up-regulated or higher (32):
DCUN1D4, ADRA1A, CASP10, LRPAP1, CCNH, ERG, EHD1, ERAP1, BTBD7, NMT1, GYPA, CDC5L, HHLA1, CFTR, BRCA2, FMO2, MMP1, GBE1, CTRB2, AURKA, CGGBP1, APOC4, DNAJC15, EXT1, ARHGAP15,
IFNA2, GPATCH8, GRTP1, ACTL6B, ARL4C, CNNM3, FBXO11

Down-regulated or lower (44):
- DBI (diazepam binding inhibitor, acyl-CoA binding protein)
- CDK16 (cyclin dependent kinase 16)
- DTNA (dystrobrevin alpha)
- B9D2 (B9 domain containing 2)
- CEBPZ (CCAAT enhancer binding protein zeta)
- KAT8 (lysine acetyltransferase 8)
- CXCR5 (C-X-C motif chemokine receptor 5)
- HAVCR1 (hepatitis A virus cellular receptor 1)
- LPCAT4 (lysophosphatidylcholine acyltransferase 4)
- OGDH (oxoglutarate dehydrogenase)
- TAF4 (TATA-box binding protein associated factor 4)
- ASPH (aspartate beta-hydroxylase)
- PRNP (prion protein (Kanno blood group))
- EPOR (erythropoietin receptor)
- TMEM230 (transmembrane protein 230)
- CACNA1I (calcium voltage-gated channel subunit alpha1 I)
- NPRL3 (NPR3 like, GATOR1 complex subunit)
- NAV2 (neuron navigator 2)
- HUNK (hormonally up-regulated Neu-associated kinase)
- ID3 (inhibitor of DNA binding 3)
- LRCH1 (leucine rich repeats and calponin homology domain containing 1)
- DTNB (dystrobrevin beta)
- POLB (DNA polymerase beta)
- ITGB5 (integrin subunit beta 5)
- KLHL26 (kelch like family member 26)
- GGCX (gamma-glutamyl carboxylase)
- ATP1B1 (ATPase Na+/K+ transporting subunit beta 1)
- WWC2 (WW and C2 domain containing 2)
- COPS7B (COP9 signalosome subunit 7B)
- TGM2 (transglutaminase 2)
- IPO7 (importin 7)
- LOX (lysyl oxidase)
- BNIP3 (BCL2 interacting protein 3)
- PTPRO (protein tyrosine phosphatase receptor type O)
- PRDX6 (peroxiredoxin 6)
- CRK (CRK proto-oncogene, adaptor protein)
- HUS1 (HUS1 checkpoint clamp component)
- ITGA2 (integrin subunit alpha 2)
- FBXO9 (F-box protein 9)
- SHTN1 (shootin 1)
- WASHC3 (WASH complex subunit 3)
- CD7 (CD7 molecule)
- AGXT (alanine--glyoxylate aminotransferase)
- ID4 (inhibitor of DNA binding 4)

Set: CPC013 HCC515 6H-np-010155-10.0
